Organism: Homo sapiens
Source: Harmonizome dataset LINCS L1000 CMAP CRISPR Knockout Consensus Signatures
Set type: gene perturbation
Association: gene-gene associations by differential expression of gene A following perturbation of gene B
Measurement: gene expression by L1000 assay

Increased expression (249):
MEF2C, ELN, SRGN, SIRT3, JCHAIN, FRZB, PTGS2, PTN, AMDHD2, TCF4, BLTP2, TPSAB1, FIS1, ITM2A, CHI3L1, PLXND1, SLC26A2, EML3, BGN, TIMP3, ARID4A, RNASE1, SERPINE2, HPGD, KAZN,
SLC26A3, VCAM1, CEBPA, RGS1, ACTN4, KRT17, CCP110, NR2F1, CLEC11A, SLC75A1, MMP9, SLIT2, REEP1, FEZ1, ITGBL1, CLIC5, PKM, A2M, OLFM4, BTBD3, KIF20A, UGT2B17, SNRPB, SLC25A13, H2AZ2,
TAGLN, MXRA7, TYMS, DNAJA3, IGFBP2, C1R, IGFBP4, FXYD1, GNA11, CST7, ELP5, ISYNA1, UBE2S, F2R, ENG, ABHD17A, EVA1B, CAPNS1, COL6A3, LAPTM4B, AP2M1, GGH, NRN1, NCAM1, MRPS2,
LAMP5, LDLRAD4, COL6A2, MS4A3, STEAP3, PTGDS, RNASE3, ATP5ME, MPRIP, MYH11, GSN, TUBB4B, GREM2, CDC20, TRIM28, SLPI, POLR2L, PCSK6, CRIP2, NELFB, PEG10, PSMD10, PMP22, AZU1, LRRC17,
PRMT1, CCL5, SH3GLB2, PRKAR2A, MGP, DNASE1L3, FABP1, TIMP1, LSM7, ADGRF5, HMGN5, SLC37A4, NDRG2, TECR, KRT16, POLR2I, PLCB3, NEFM, VASH1, PRODH, ATP5F1D, DHRS11, CST3, OAZ1, SOX11,
PDLIM3, LMNB2, PDGFD, GPI, PER3, BHLHE41, LOXL1, SPINK5, SOX9, FASN, TPI1, ATP9A, FGFR1, UBE2M, PRPF31, PTP4A2, NAP1L4, PADI2, COL6A1, HGF, RTL8C, NSD2, OBSL1, SMARCC2, AKAP7,
IL2RB, MAEA, PTCH1, SUV39H1, BAD, HOXC6, SMYD3, FOLR1, FLOT2, MICAL2, NELFCD, ADD1, TMEM204, NDUFS7, BIN1, PLXNB1, HAPLN1, ABHD6, ZG16, FOXM1, EPHX1, TGFB1I1, CTSW, NNMT, ITGA8,
NES, GRAMD1B, RNPS1, PLAT, LMO2, BIRC5, ARL6IP4, TIMM13, SLC25A11, OLFM1, WDR18, MPC2, CLC, UQCRC1, MMRN1, KPNA2, TLE2, TSPAN4, NID1, CHKB, ARHGAP44, SLC5A6, UQCR11, DEAF1, TELO2,
COL4A2, MSLN, FGFR3, JAM3, BCL7C, ENO1, TSC2, AP2A2, BTBD2, LGALS1, THOC6, PUF60, GRIA2, LOC283683, LTBP4, BCAT2, RAB33A, ZFHX4, ACSL5, AP3D1, CTSG, ISLR, PSMB10, TBCB, CP,
PCK1, HNRNPM, NKG7, GPX4, IKBKE, NR2F2, PNPLA6, YTHDF1, ABCA8, PRRC2A, PTP4A3, MRPL23, GPAA1, LDOC1, CHODL, MEG3, FBLN5, SEMA4C, BTG3, OGN, ID1, AK1, CGA, TRPM4

Decreased expression (250):
WASHC4 PRR7 NEBL ACSL1 DIPK1A KYNU EPCAM HSPA6 TFF1 ADM VNN1 TJP2 ANXA3 GPRC5A IFI6 CXCL8 TUFT1 ESRP1 PLOD2 SLC1A1 GCH1 AOX1 ARPP19 SLC2A10 STK26
HMOX1 HSPA1A CDKN1A TGFA CXCL3 ATF3 PELI1 EIF5A S100A14 S100A10 EGR1 SERPINA1 ATP6V1D MSMB OAS2 CDH1 IFI27 CYP1B1 CCL20 ISG20 MAP1LC3B AZGP1 MAOA FCN1 KCNJ15
SAMD4A VCAN RIPK2 SH3YL1 DMXL2 ZNF165 CHP1 TLR4 F3 PRKACB MMD DHRS9 CD36 FZD5 ABLIM1 HERC6 CEMIP PIP MX1 DMTF1 CNTN1 IFIH1 PMAIP1 SERPINB2 MAFB
FNBP1L SELL FOSL2 CASP10 CHST15 TCN1 CXCL5 APOBEC3A SAT1 ERP44 IFI44 NUDT9 TBC1D9 DNTT RELB BCL2A1 IFI16 CD83 MX2 SLC7A7 IFIT1 TDO2 GPX2 DDIT3 UBE2L6
TCIM PFKFB3 VNN2 RIGI SLC15A2 COG5 USP3 C1GALT1 XPO7 DPYD RSAD2 MCL1 PDZK1IP1 TCL1A ROBO1 WWC1 IRF9 ATP2B1 PARP12 RABGGTB SLC39A8 NEU1 OGA MYO5A TPD52L1
TUG1 C3orf52 RAB8B EPB41L4B H2AC6 PTBP3 TRIM22 ISG15 TREM1 GADD45A IL15 CYTIP MICB PERP CEACAM6 TNFRSF10B CLDN1 GDF15 MAP2K1 OFD1 PBX3 RAPGEF2 CALB1 GABARAPL1 KLF10
MAPKAPK5 VLDLR FOXO1 TM4SF4 CXCL1 KLK10 TACSTD2 CORO1C CSRP2 LAMP3 BLNK MLPH IRS1 ADPRM STK10 F12 MAL SLC19A2 SLC31A2 H2AC8 CHMP4A TSPYL5 HACD3 HGD NBPF10
CD52 DBN1 DNAJB4 THBS1 KLF4 TSPAN1 DNAJC10 THEMIS2 SMAD3 CARMIL1 TSC22D3 EIF5 GCA CST1 PARP8 CSNK2A2 H2BC21 AP1G1 TWIST1 ATP6V0A4 SNHG32 EIF2AK3 F2RL1 BAZ2B EGR3
STXBP6 ARK2N HCP5 MICA NOTCH2NLA MIR22HG DAAM1 HNMT OAS1 DIO1 EVI2A GFPT2 RBM47 JAK2 TM9SF3 PLA2G2A IRF7 USP18 CEP15 GASK1B RND3 LCN2 SLC31A1 ANG DHDDS
POLI OARD1 STEAP1 MRS2 HYAL1 SORL1 AFF1 LXN TPD52 PLEK2 KRT23 NTS CEMIP2 NFYA ZHX2 RNF111 PDCD10 CXCL11 MUC5AC LAMC2 NMD3 MMP10 F5 ADA IFRD1

Gene set: GLP1R
glucagon-like peptide 1 receptor.  (NCBI Entrez Gene Database, 2740)
Link: https://ncbi.nlm.nih.gov/gene/2740
